Signature: PDGF
Species: Rattus norvegicus
Database: PTMsigDB
Category: sites that change under a treatment, curated by PhosphoSitePlus

Proteins with sites that go up (7):
- Akt1 (AKT serine/threonine kinase 1): S473 up; T308 up; PMID 12171932, 11443134, 11145615, 17562705, 15677443
- Mapk1 (mitogen activated protein kinase 1): T183 up; Y185 up; PMID 11443134, 17562705, 10998418, 17855367, 20659889
- Mapk3 (mitogen activated protein kinase 3): T203 up; Y205 up; PMID 11443134, 17562705, 16945922, 10998418, 17855367, 20659889 and 1 more
- Pdgfrb (platelet derived growth factor receptor beta): Y1020 up; PMID 12226102, 17855367
- Plcg1 (phospholipase C, gamma 1): Y1253 up; PMID 15161916, 1708307
- Ptk2 (protein tyrosine kinase 2): Y397 up; PMID 12782622, 10998418
- Rps6kb1 (ribosomal protein S6 kinase B1): S447 up; T444 up; PMID 11145615, 15677443
